Gene set: Genes Down-Regulated In Human HD Astrocytes Vs Control Astrocytes PMID32070434
Species: Mus musculus
Database: Enrichr library HDSigDB Mouse 2021
Study: PMID:32070434
Set type: gene signatures collected for Huntington's disease research
Resource: https://www.hdinhd.org/

Genes (1326):
Aaas Aass Aatk Abcb8 Abcb9 Abcc10 Abhd1 Abhd11 Abi1 Abi2 Ablim1 Ablim3 Abr Acacb Acads Acadsb Acadvl Acap1 Acap3 Acat2 Acbd4 Accs Acot1 Acot11 Acot7
Acp2 Acp6 Acsbg1 Acsf2 Acsl6 Acss1 Acss3 Actg1 Ada Adam15 Adam33 Adamts10 Adamts17 Adcyap1r1 Add3 Adgra3 Adgrb1 Adgrb2 Adgrb3 Adgrg1 Adgrv1 Adhfe1 Adpgk Adrb1 Afdn
Agap1 Agk Aif1l Aifm3 Aig1 Akap1 Akap17b Akap8 Akr1a1 Akt2 Alcam Aldh1l1 Aldoc Anapc2 Anapc5 Ankdd1a Ankrd9 Anks3 Anks6 Ano8 Anxa6 Ap1b1 Ap3d1 Apbb3 Apc
Apc2 Apcdd1 Apeh Aph1b Apmap Apoe Arfgap1 Arglu1 Arhgap23 Arhgap32 Arhgap33 Arhgdig Arhgef1 Arhgef10l Arhgef12 Arhgef26 Arhgef4 Arhgef40 Arid1a Arl10 Arl16 Arpc5l Arpp19 Arrdc1 Arvcf
Asb1 Asic1 Aspscr1 Astn1 Asxl1 Atad3a Atf7 Atg14 Atl2 Atp13a2 Atp13a4 Atp1a2 Atp1a3 Atp1b1 Atp2c1 Atp6ap1l Atp6v0e2 Atp6v1a Atp6v1e1 Atp6v1f Atp6v1g2 Atp8a1 Atxn10 Atxn2 Auts2
B4galnt4 B9d1 Babam2 Baz2b Bbs4 Bcan Bcap29 Bclaf3 Bcr Bdh1 Bdh2 Begain Bex1 Bex3 Bex6 Bicd1 Birc6 Blvra Bmper Brat1 Brd2 Brinp2 Btaf1 Btbd17 Bzw1
C1qtnf4 Cables1 Cacna1b Cacnb1 Cacng7 Cad Cadm1 Calm2 Calm3 Calr Caly Camk2g Camk4 Camkmt Capn10 Capn2 Card19 Carf Carmil1 Carmil3 Cat Catsper2 Cbarp Cbs Cc2d1b
Cc2d2a Cc2d2b Ccar2 Ccdc149 Ccdc184 Ccdc191 Ccdc24 Ccdc78 Ccdc88a Cck Ccnh Ccnj Ccnl2 Ccs Ccser2 Ccz1 Cd38 Cd47 Cdc14b Cdc37 Cdc42se2 Cdh4 Cdhr3 Cdk9 Celf1
Cep162 Cep164 Cep170b Cep41 Cfap263 Cfap70 Chd4 Chgb Chka Chmp4b Chrd Chrdl1 Chst1 Chst10 Chtop Cirbp Ckb Clcn6 Cldnd2 Clec11a Clhc1 Clip1 Clk1 Clk4 Clstn1
Cltc Cluh Cmas Cmtm5 Cmtr1 Cmya5 Cnot12 Cnot3 Cnrip1 Col16a1 Col23a1 Col28a1 Col5a3 Col9a1 Col9a2 Commd3 Commd4 Cope Copg1 Cops4 Coq10a Coq8b Cox18 Cpne1 Cpne6
Cpsf7 Creb3l4 Crip3 Crlf1 Crtap Cry2 Crybb2 Crym Csdc2 Csgalnact1 Csgalnact2 Csk Csnk1e Cspg5 Ctnna2 Ctnnd1 Ctsh Cxcl14 Cxcr4 Cxxc1 Cyb561d2 Cyb5b Cysrt1 D2hgdh Daam1
Dag1 Dcaf8 Dchs1 Dclk2 Dctn3 Dctpp1 Ddah1 Ddost Ddr1 Ddx17 Ddx24 Ddx25 Ddx3x Ddx3y Dennd4a Dennd6b Dgcr8 Dgkz Dglucy Dhrs11 Dhx35 Dhx36 Dimt1 Dio2 Disp3
Dlc1 Dld Dmd Dmpk Dmtf1 Dnajb12 Dnajc10 Dnase1 Dnhd1 Dnm1l Dnph1 Dph7 Dpp10 Dpp7 Dpp8 Dpp9 Dpy19l3 Dst Dtna Dync2h1 Dync2li1 Echdc2 Edem1 Edf1 Ednrb
Eef2kmt Efemp2 Efna5 Efr3b Efs Ehd2 Ehmt2 Eif1ax Eif2d Eif3b Eif3c Eif3k Eif4g1 Ell Elmo2 Elovl2 Emc2 Emid1 Emilin1 Eml3 Eml4 Eno2 Ensa Entpd1 Entpd2
Epb41l2 Ephb1 Ephx2 Eps15 Ercc2 Ercc3 Erf Ergic3 Eri1 Ermard Esyt1 Esyt2 Etnppl Etv5 Ewsr1 Exoc1 Exoc2 Exoc7 Eya3 Ezr F3 Fabp5 Fabp7 Fads1 Fads2
Fah Fam111a Fam184a Fam193a Fam193b Fam204a Fam217b Farsa Fasn Fat3 Fbf1 Fbxl12 Fbxl7 Fbxo36 Fbxo9 Fdft1 Fdps Fdxr Fermt2 Fgf12 Fgfbp3 Fgfr2 Fgfr3 Fibp Fjx1
Fkbp10 Fkbp9 Fkrp Fmnl2 Fnbp1 Fnbp4 Fndc3a Foxg1 Foxred1 Fpgs Frmd4a Fstl3 Fuca1 Fxyd7 Fzr1 G6pc3 Gaa Gabbr1 Gabra2 Gak Galnt11 Garem2 Garnl3 Gatad1 Gatd1
Gba2 Gdap1 Gdpgp1 Ggcx Gli3 Glud1 Glul Gmeb1 Gnao1 Gnb4 Golga1 Golga2 Golga7b Got1 Gpaa1 Gpam Gpatch2 Gpc1 Gphn Gpm6a Gpr143 Gpr37l1 Gps1 Gpt Gramd1a
Gramd1b Gramd4 Gria2 Grik4 Grik5 Grin2c Grina Grm3 Gsap Gsdmd Gss Gstk1 Gstm2 Gstm5 Gstm7 Gsto2 Gstt2 Gstz1 Gtf2ird2 Gusb Hadha Hagh Hdac1 Hdac6 Heph
Herc2 Herc4 Herpud2 Hes1 Hes5 Hgh1 Hgsnat Hhatl Hinfp Hint2 Hip1r Hmcn2 Hmgcr Hmgcs1 Hmgn1 Hmgn2 Hnrnpa1 Hnrnpa3 Hnrnpl Hnrnpu Homer3 Hook3 Hp Hpse2 Hsd17b14
Hsd17b6 Hsd17b7 Hsf4 Htra1 Htt Hydin Ica1l Id1 Id2 Idh2 Idh3g Idi1-ps1 Ier2 Iffo1 Ifi27l2b Ift122 Ift27 Ift88 Igdcc3 Igsf1 Il17rc Il33 Ing3 Inha Inhbb
Inpp5b Inpp5d Inpp5j Inppl1 Insig1 Intu Ip6k2 Irag1 Itfg1 Itga6 Itga7 Itpa Itpr2 Izumo4 Kank2 Kansl3 Kat2a Kat2b Kcnip2 Kcnj10 Kctd15 Kidins220 Kif1a Kif1b Kif21a
Kif21b Kifc3 Klhl5 Klkb1 Kmt2a Kndc1 Krabd3 Kremen1 Krr1 Kyat3 Lama5 Lamb2 Lamp5 Lancl2 Lap3 Larp1 Lcat Lcn12 Ldhd Leng8 Lfng Lgi4 Lgr4 Lmf1 Loxl1
Lrba Lrig1 Lrp1 Lrp8 Lrpap1 Lrrc37 Lrrc3b Lrrc49 Lrrc4c Lrrfip2 Lrrn2 Lsamp Lsg1 Lsm3 Lss Ltbp3 Luc7l Luc7l2 Luc7l3 Lynx1 Lyplal1 Lyrm9 Lztr1 Macf1 Maea
Maged1 Maged2 Man1b1 Man2b2 Map1b Map1lc3a Map4 Mapk11 Mapk12 Mapk8ip3 Mapkapk3 Mapre3 Mark3 Mast4 Mbd6 Mcm7 Mcts1 Mdga1 Mdh1 Me1 Me2 Me3 Meaf6 Med14 Meis1
Metrn Mettl17 Mfge8 Mfn1 Mfsd8 Miat Micall2 Miga1 Mir100hg Mir22hg Mknk1 Mlc1 Mllt11 Mllt6 Mmd2 Mok Morn1 Morn4 Mov10 Mpped2 Mroh7 Mrpl20 Mrpl21 Mrpl55 Mrps21
Mrps25 Msi1 Msi2 Msl1 Msmo1 Mst1 Mta1 Mtch1 Mtg2 Mthfsd Mtmr1 Mtmr10 Mvb12a Mvd Mvk Mxd4 Mxra8 Mycbpap Myef2l Myh7b Myo10 Myo15b Myo6 Myom1 Myorg
Mzf1 Naa35 Naa40 Nadk2 Naglu Nap1l5 Nasp Nat8l Nav1 Nav2 Ncald Ncam1 Ncan Ncapd2 Ncaph2 Ncbp2 Nckap1 Ndrg2 Ndrg4 Ndst1 Ndufa3 Ndufaf3 Ndufs4 Ndufv1 Ndufv3
Necab3 Nefl Nefm Negr1 Nek1 Nelfe Neurod6 Nfatc2ip Nfatc4 Nipsnap2 Nit1 Nkain3 Nkain4 Nktr Nlgn2 Nme1 Nmral1 Nnat Nol12 Nol9 Notch1 Nova1 Noxa1 Npas3 Npepl1
Nr2c1 Nrbp2 Nrcam Nrep Nrn1 Nrp1 Nrsn2 Nrxn1 Nsf Nsg1 Nsmce4a Nsmf Nsun2 Nsun5 Nt5dc1 Nt5e Ntm Ntng2 Ntpcr Ntrk3 Ntsr2 Nudt16 Nup210 Nup214 Oaf
Oat Ociad1 Ocln Odf2 Ogfod3 Olfm2 Opa1 Ophn1 Orc2 Ormdl1 Osbpl9 Osgep Otx1 Oxct1 P2rx4 P4htm Pabpn1 Pacs2 Pak1 Pamr1 Papln Paqr6 Parp10 Parp2 Parp6
Pbx2 Pcbp4 Pced1a Pcmt1 Pcolce Pcp4 Pcsk1n Pcyt2 Pdcd11 Pdcd6ip Pde3b Pdgfrb Pdhx Pdlim5 Pdlim7 Pdpr Per3 Pfdn5 Pfkfb2 Pfkfb3 Pfkl Pfn2 Phactr1 Phf12 Phf21b
Phf8 Phip Phka1 Phlpp1 Pid1 Piezo1 Pigg Pigq Pigs Pigz Pik3c2a Pip5k1a Pipox Pisd Pitpnb Pjvk Pkd1l2 Pla2g4c Pla2g6 Plcb3 Plcg1 Plcxd1 Pld3 Plec Plekha6
Plekhg1 Plekhg3 Plekho2 Plin5 Pltp Plxnb1 Pmm1 Pnck Pnn Pnpla3 Pnpla7 Pofut2 Poli Poll Polm Polr2j Polrmt Pomt1 Pou2f1 Pou6f1 Ppara Ppfia1 Ppia Ppie Ppip5k2
Ppp1r12c Ppp1r16a Ppp1r9a Ppp2r1b Ppp2r5c Ppp4r4 Ppp6r2 Pprc1 Prepl Prex1 Prex2 Prkd1 Prkrip1 Prmt9 Prodh Prr22 Prr7 Prss35 Psd2 Psma5 Psmc6 Psmd13 Psmd5 Psme2 Psme4
Psmg1 Ptcd1 Ptch1 Ptgds Ptges2 Ptk2 Ptn Ptpn23 Ptpn7 Ptpra Ptprg Ptprn Ptprn2 Ptprz1 Pts Pygb Qtrt1 Rab34 Rab3a Rab40c Rapgef3 Rasa3 Rasa4 Rasl10a Rassf4
Rbck1 Rbm25 Rbm28 Rbm3 Rbm5 Rbm6 Rbmx Rbmxl1 Rcn2 Rec8 Recql5 Reps1 Rer1 Rex1bd Rfng Rfxank Rgl2 Rgma Rgr Rgs11 Rgs4 Rgs5 Rhbdd2 Rhoj Rhot2
Rhpn2 Ric3 Rlbp1 Rmnd5b Rnf103 Rnf141 Rnf170 Rnf212 Rnf213 Rnf43 Rnf44 Rnpc3 Robo3 Rogdi Rorb Rpain Rpl12 Rpl31 Rpl37rt Rpl9 Rps6kb2 Rps6kl1 Rsrp1 Rtca Rtf1
Rtn1 Rtn4 Rtn4r Rundc3a Rxrb Ryr1 Ryr3 S100b S100pbp S1pr1 Samd10 Sap30bp Sat1 Scarb1 Scg2 Scg3 Scg5 Scimp Scpep1 Scrib Scrn2 Scyl1 Sdc3 Sdccag8 Sec14l2
Selenbp1 Selenoo Sem1 Sema3b Sema4a Sema4b Sema5a Sema6d Senp6 Senp7 Serhl Serpine2 Serpini1 Sez6l2 Sf3b1 Sfmbt2 Sfpq Sfswap Sfxn4 Sfxn5 Sgip1 Sgk3 Sgsm2 Sh2b1 Sh3bp2
Sh3glb2 Sh3pxd2b Sh3rf1 Shc2 Shroom1 Shroom3 Sidt2 Sipa1l1 Skp1 Slc13a5 Slc15a2 Slc16a11 Slc1a2 Slc1a3 Slc1a4 Slc20a1 Slc20a2 Slc22a6 Slc25a10 Slc25a13 Slc25a18 Slc25a20 Slc25a26 Slc25a28 Slc25a3
Slc25a33 Slc25a35 Slc25a36 Slc25a44 Slc25a48 Slc25a5 Slc25a53 Slc26a11 Slc27a1 Slc29a2 Slc35b2 Slc35e1 Slc35h1 Slc38a10 Slc38a3 Slc39a10 Slc39a13 Slc4a11 Slc4a4 Slc6a1 Slc6a11 Slc7a10 Slc7a11 Slc8b1 Slc9a7
Slc9a8 Slco1c1 Slitrk2 Sln Smad4 Smarca4 Smarcd2 Smarcd3 Smim10l2a Smim12 Smim7 Smo Smpd3 Smpd4 Smurf2 Snap25 Snapc4 Snca Sncb Sncg Snhg6 Snph Snrnp200 Snrnp70 Snx10
Son Sorcs2 Sorl1 Spag7 Spag9 Spata20 Spcs1 Spint2 Spock2 Spon1 Sppl2b Spring1 Spry1 Spry2 Spry4 Sptan1 Sptbn1 Sqle Srebf1 Srebf2 Srgap3 Srrm2 Srrt Srsf2 Srsf5
Ssbp4 Sst St6gal2 Stard4 Stat2 Stim2 Stk32c Stmn1 Stmn2 Stmn3 Stoml1 Ston2 Strip1 Strip2 Stx16 Stx1a Stxbp1 Sugp2 Sult1a1 Sumf2 Sun1 Svop Sympk Syne1 Syp
Syt11 Syt12 Syt17 Syt5 Szt2 Tab1 Tac1 Tacc2 Tada3 Taf1c Taf6l Taf9b Taok3 Tarbp1 Tarbp2 Tbc1d10a Tbc1d16 Tceal3 Tceal5 Tceal7 Tcf25 Tcf7l1 Tcf7l2 Tdrd3 Tdrp
Tecpr1 Telo2 Tfb1m Tfcp2 Tfrc Tgfbr3l Thap7 Them4 Thnsl2 Thoc1 Thoc7 Thsd1 Timp3 Tk2 Tkfc Tlcd1 Tm7sf2 Tmem108 Tmem120b Tmem129 Tmem132b Tmem134 Tmem160 Tmem168 Tmem17
Tmem175 Tmem184b Tmem201 Tmem205 Tmem220 Tmem222 Tmem240 Tmem259 Tmem59l Tmem80 Tmem8b Tmem94 Tmprss5 Tmsb10 Tmsb4x Tmub2 Tmx4 Tnik Tnk2 Tnnt1 Tnrc6a Tnrc6c Tns1 Tns3 Tom1l2
Tpcn1 Tph1 Tpm3 Tppp3 Traf4 Trak2 Trib1 Trib2 Tril Trim33 Trim47 Trim65 Trim66 Trim9 Trpc1 Trpm3 Trpt1 Tsc1 Tsc2 Tspan4 Tspan7 Tspoap1 Tspyl2 Ttc12 Ttc14
Ttc21a Ttll3 Ttll4 Ttr Ttyh1 Ttyh3 Tuba1a Tuba1b Tuba4a Tubb2a Tubb2b Tubb4b Tubg2 Tubgcp2 Tubgcp6 Tulp3 Txndc11 Tyw1 U2af1l4 U2surp Uba7 Ube2v2 Ubr2 Ubr5 Ubxn11
Ubxn6 Uchl1 Uckl1 Uggt2 Unc45a Unc5d Upf3a Uqcrfs1 Uqcrh Usp11 Usp16 Usp20 Usp24 Usp5 Usp53 Usp8 Uvssa Vars2 Vav2 Vdac3 Vezt Virma Vps13c Vps28 Vps35
Vps37b Vps53 Vsnl1 Vwce Washc1 Wbp2 Wbp2nl Wdfy3 Wdr11 Wdr13 Wdr18 Wdr35 Wdr46 Wdr54 Wdr59 Wdr90 Wfdc1 Wfs1 Wif1 Wipf2 Wnk2 Wnt7b Wsb1 Wwc1 Xylt2
Yif1a Yipf4 Ykt6 Yme1l1 Ywhah Ywhaz Zbtb48 Zc3h6 Zcchc12 Zdhhc1 Zdhhc11 Zdhhc21 Zdhhc8 Zeb1 Zfas1 Zfhx4 Zfp36l2 Zfyve16 Zfyve21 Zhx3 Zkscan1 Zmat1 Zmiz2 Znrf3 Zranb2
Zxdc
